# BRD-K19687926_lapatinib_SKBR3_24_h_0.04_um

Organism: Homo sapiens
Source: Harmonizome dataset LINCS L1000 CMAP Signatures of Differentially Expressed Genes for Small Molecules
Set type: small molecule perturbation
Association: gene-small molecule associations by differential expression of gene following small molecule perturbation
Measurement: gene expression by L1000 assay

Increased expression (76):
- TFAP2A (transcription factor AP-2 alpha)
- PAPSS2 (3'-phosphoadenosine 5'-phosphosulfate synthase 2)
- FBP1 (fructose-bisphosphatase 1)
- ARHGEF12 (Rho guanine nucleotide exchange factor 12)
- TSC22D3 (TSC22 domain family member 3)
- HBP1 (HMG-box transcription factor 1)
- SH3BGRL (SH3 domain binding glutamate rich protein like)
- HADHA (hydroxyacyl-CoA dehydrogenase trifunctional multienzyme complex subunit alpha)
- BEX3 (brain expressed X-linked 3)
- KAT6B (lysine acetyltransferase 6B)
- SLC39A8 (solute carrier family 39 member 8)
- ATP1A1 (ATPase Na+/K+ transporting subunit alpha 1)
- DEFB1 (defensin beta 1)
- SLC67A1 (solute carrier family 67 member 1)
- RANBP2 (RAN binding protein 2)
- MYO6 (myosin VI)
- MXI1 (MAX interactor 1, dimerization protein)
- LAMA3 (laminin subunit alpha 3)
- H1-0 (H1.0 linker histone)
- CEACAM6 (CEA cell adhesion molecule 6)
- PCMTD2 (protein-L-isoaspartate (D-aspartate) O-methyltransferase domain containing 2)
- RAB17 (RAB17, member RAS oncogene family)
- SFTPC (surfactant protein C)
- ERBB3 (erb-b2 receptor tyrosine kinase 3)
- APOD (apolipoprotein D)
- GSTM2 (glutathione S-transferase mu 2)
- PPL (periplakin)
- TSC22D1 (TSC22 domain family member 1)
- CAPN2 (calpain 2)
- DRAM1 (DNA damage regulated autophagy modulator 1)
- WFDC2 (WAP four-disulfide core domain 2)
- ERBB4 (erb-b2 receptor tyrosine kinase 4)
- TRIM2 (tripartite motif containing 2)
- CITED2 (Cbp/p300 interacting transactivator with ED-rich tail 2)
- TFPI (tissue factor pathway inhibitor)
- REEP5 (receptor accessory protein 5)
- RNASE1 (ribonuclease A family member 1, pancreatic)
- C14orf132 (chromosome 14 open reading frame 132)
- SECISBP2L (SECIS binding protein 2 like)
- GPR137B (G protein-coupled receptor 137B)
- COMT (catechol-O-methyltransferase)
- CD55 (CD55 molecule (Cromer blood group))
- HBB (hemoglobin subunit beta)
- TOX3 (TOX high mobility group box family member 3)
- ANKRD10 (ankyrin repeat domain 10)
- IGSF3 (immunoglobulin superfamily member 3)
- VPS28 (VPS28 subunit of ESCRT-I)
- HSP90B1 (heat shock protein 90 beta family member 1)
- MVP (major vault protein)
- MINDY1 (MINDY lysine 48 deubiquitinase 1)
- HES1 (hes family bHLH transcription factor 1)
- CD9 (CD9 molecule)
- CAPN1 (calpain 1)
- NBPF10 (NBPF member 10)
- XBP1 (X-box binding protein 1)
- TBC1D9 (TBC1 domain family member 9)
- CALML5 (calmodulin like 5)
- FUCA1 (alpha-L-fucosidase 1)
- CES1 (carboxylesterase 1)
- ZNF451 (zinc finger protein 451)
- TRPM4 (transient receptor potential cation channel subfamily M member 4)
- H2AC6 (H2A clustered histone 6)
- HSPA2 (heat shock protein family A (Hsp70) member 2)
- SPTLC2 (serine palmitoyltransferase long chain base subunit 2)
- TNFSF10 (TNF superfamily member 10)
- HNMT (histamine N-methyltransferase)
- TPP1 (tripeptidyl peptidase 1)
- MLPH (melanophilin)
- MECOM (MDS1 and EVI1 complex locus)
- ASMTL (acetylserotonin O-methyltransferase like)
- TGFBR3 (transforming growth factor beta receptor 3)
- NCALD (neurocalcin delta)
- FZD6 (frizzled class receptor 6)
- FMO5 (flavin containing dimethylaniline monoxygenase 5)
- EIF3D (eukaryotic translation initiation factor 3 subunit D)
- TXNIP (thioredoxin interacting protein)

Decreased expression (91):
UBE2S, FRZB, ELOVL6, PLK2, AEBP1, CEP55, SPINK1, PI3, MELK, SPINT2, SCD, ANP32E, FAS, NDUFA13, ID3, PTTG1, COL11A1, PCP4, NR2F6, GLIPR1, CDCA3, HMMR, PLK1, HLA-DQB1, 1060P11.3,
CCNF, DCK, NKX3-1, CCNA2, FOLR1, SFN, CDC20, TUBG1, HLA-DQA1, ACAT2, ASNS, SIVA1, NOP16, KIF20A, BTG3, TACC3, EBP, TYMS, AMD1, GINS2, HELLS, ZWINT, CDC25A, CA12, UBE2C,
SCG5, ODC1, CXADR, TMEM97, H4C3, CHI3L1, GPX3, BIRC5, LYN, KPNA2, RRM2, STMN1, CKS2, TESC, POP5, NME1, CDK1, AKR1B10, AURKA, CDKN3, ID1, CORO1A, CCND2, FABP5, PTGDS,
GBP1, SULF1, LEF1, IFRD2, EIF5A, CHI3L2, MAK16, MYBL2, E2F2, LAGE3, CEBPG, CDC42, DDX39A, HMGB3, CCN1, YKT6
